# Vanillyl-Glycol

Organism: Homo sapiens
Source: Enrichr library LINCS L1000 Chem Pert Consensus Sigs
Set type: genes differentially expressed after treatment with a drug or compound
Resource: https://maayanlab.cloud/sigcom-lincs/#/Download

Up-regulated or higher (248):
ABLIM1, ACAT1, ACKR3, ADAMTS1, ADAT1, ADGRL3, ADH1B, AHNAK2, ALDH1A2, AP1S2, AQP1, AQP3, ARPP19, ASF1A, ATF3, ATP1A2, ATP6V1B2, ATP6V1D, BHLHE41, BIN1, BPHL, BTG2, BTG3, CAPZA2, CASP8,
CAST, CCL19, CCL21, CCNC, CCR10, CD200, CD34, CD48, CD52, CD59, CDH6, CDKN2C, CETN3, CHGB, CLIC4, CLIC5, CLPX, CLU, COG7, COQ8A, CORO1C, CRCT1, CREBL2, CRIP1, CRIP2,
CXADR, CXCL10, CXCL11, CXCL13, CXCL14, CXCL9, DAPK1, DCTN6, DDX21, DENND5A, DEPP1, DIDO1, DIPK1A, DLD, DNAJA3, DNM1L, DOCK4, DSC2, DST, EGR1, EIF2S3, ELF3, ELK3, EMP3, EMX2,
ENO2, ENTPD3, FAIM, FASTKD5, FGL2, FN1, FOLR1, FRZB, GAL, GGT1, GGTLC1, GMFB, GPC3, GPRC5B, GPX3, GRB7, GRIA2, GSDME, GSPT2, GUCY1A1, HAPLN1, HEATR1, HLA-DQB1, HOPX, HPGD,
HSPA6, HSPA8, HSPB8, ICAM2, IDO1, IFIT3, IL18, IL6R, IMP3, IRF8, ITM2A, JCHAIN, KIAA0040, KIF5C, KLF2, KLHDC2, KLK5, KMO, KRT14, KRT7, L1CAM, LAGE3, LAMA5, LAMB1, LAMP5,
LDHB, LGALS2, LIMS1, LMO2, LRRFIP1, LUM, LXN, LY6E, LYZ, MACF1, MAP7, MCL1, ME1, MEOX1, MEOX2, MKNK1, MLLT3, MMADHC, MN1, MREG, MRPL15, MRPL39, MSLN, MT1M, MTA1,
MXRA8, NCALD, NDRG2, NDUFAB1, NDUFS2, NEFM, NELL2, NLRP2, NME4, NMI, NMNAT2, NSA2, NUP85, NVL, P2RY14, PAX8, PCOLCE2, PCSK1, PDIA5, PFKP, PIP, PKP2, PLA2G2A, PLXNC1, PPA1,
PPP1R1A, PPP1R9A, PRAME, PSMC6, PSMD12, PSMD4, PTGER4, PTPRO, QPRT, QRSL1, RARRES2, RBM3, RBM34, RBM47, RCAN2, RELN, RFC5, RGS4, RNASE6, RRAS2, RRS1, RSAD2, RSL1D1, RTN1, SAMD4A,
SCG5, SCGB2A2, SCN3A, SEMA5A, SERHL2, SHC1, SLC29A1, SLC39A8, SLN, SLPI, SNAP25, SNX10, SORBS3, SPARCL1, SPINK2, SPON1, STUB1, SUV39H1, SV2B, SWAP70, TCEAL2, TCEAL9, TCF4, TEX10, TFEC,
TFPI2, TGFBR3, TGM2, THBS3, TMEM186, TMOD1, TMT1A, TNC, TNNT1, TOMM34, TOR3A, TRIP6, TSC22D1, TSPAN4, TSPAN7, TUBB6, TUFT1, TXNDC9, UBA2, UQCRC2, USP6NL, VDAC3, ZBED2

Down-regulated or lower (248):
ACSL1 ACTA2 ADGRE5 ADO AGO3 AGR2 AHCYL2 AKR1B10 AKR1C2 AKR1C3 AKR7A3 ALDH1A3 ALDOB ALOX5 ANPEP ANXA3 AOC1 APOB APOC3 ARG1 ARG2 ARMCX2 ASCL1 ATP10B ATP2A3
AZU1 BAD BID BIK BPI BST1 BTG1 CALU CAMK2N1 CAMKK2 CAMP CCL20 CD302 CDA CDC25B CEACAM6 CEACAM8 CES2 CFD CLC CNOT4 COL1A2 COL3A1 COL5A1 COL5A2
CORO1A CPD CRISP3 CRYL1 CST7 CTBP2 CTSG CXCL1 CXCL8 CYBRD1 CYP1B1 CYP4F3 DCAF10 DEFA4 DEFA5 DEFB1 DERL2 DFFB DGCR8 DHRS3 DKK1 DLG5 DLX2 DNMBP DUOX2
DZIP1 EFEMP1 EFNB2 ELANE ENOPH1 EPB41L4B EPHA3 EPX FA2H FABP1 FBXO21 FCER1G FKBP9 FLI1 FOXF1 FXYD3 G0S2 GABRP GALC GALNT7 GASK1B GINS2 GNA11 GOLM1 GPD1L
GPX2 GSTA1 GSTM3 GULP1 HEBP2 HLA-B HLA-C HLA-F HMG20B HMGB1 HMGB3 HP HPRT1 HTR2B HYOU1 IFI16 IFITM2 IFITM3 IFT20 IGFBP1 IGFBP2 IGFBP4 IGFBP5 IL1R1 IRAK3
IRX5 JAG1 JMJD6 JPT2 KCNK1 KDM5D KLK11 KRT23 LCK LCN2 LGALS4 LMO4 LTBP1 LTF LY96 MAF MAP4K4 MARCKSL1 MGAM MGP MMP8 MS4A3 MSMB MTF2 MXRA5
MYB MYBL1 MYLK NBL1 NES NFATC3 NFKBIB NPRL2 NQO1 NQO2 NR4A2 OLFM4 ORM1 PBX1 PBX3 PDIA4 PDP1 PDZD8 PFN2 PGLYRP1 PIK3C2B PILRB PLAC8 POSTN POU2AF1
PRDX2 PRG2 PRKCD PRKCZ PRRC2B PRTN3 PSMB3 PSMB8 PTGIS PTPRN2 PTX3 PXMP2 PYCARD RAB25 RAB5C RCAN1 RECK REG1A REG3A RETN RNASE2 RNASE3 ROBO1 RSRP1 S100A11
S100A6 S100P SAR1A SCRN1 SERPINA3 SERPINB5 SH3BP4 SH3YL1 SKP1 SLC24A3 SLC35D1 SLC4A4 SLC5A1 SMARCA1 SNX7 SORL1 SRPX2 STAR STC1 STC2 SYCP2 TARDBP TARP TBL1X TCIM
TCN1 TESK1 TF TFF3 TGFBR2 TKTL1 TLR4 TM4SF20 TM6SF1 TMC5 TMPRSS4 TPM2 TTC38 TULP4 UBR5 USP48 UST VNN1 WIPF1 WWTR1 ZC3HAV1 ZHX2 ZMYM2
